# CPC017 HT29 6H-mg-132-10.0

Organism: Homo sapiens
Source: Enrichr library LINCS L1000 Chem Pert
Set type: genes differentially expressed after treatment with a drug or compound
Resource: https://clue.io/

Up-regulated or higher (198):
AASS, ABCD3, ACTG1, ADAM10, ADCY2, ADH5, ADRA2A, ADRA2B, AKAP8L, AKR1B1, ALDH3A1, ALDOB, AMT, AMZ2, ANKRD12, AP2S1, APEH, APOE, ARHGAP28, ASPH, ASRGL1, ATP11A, ATP6V1E1, ATXN10, BAP1,
BATF, BBX, BCKDK, BCL10, BEST2, BRS3, BSPRY, BTD, C11ORF48, C11orf71, C1QB, C2CD2L, C2orf42, C5, C6orf62, CACYBP, CALM3, CAPN11, CAPZA2, CASP1, CBL, CCDC59, CCL25, CCR9, CD40,
CDHR1, CDV3, CENPC, CENPS, CEP68, CEP72, CEP76, CEP85, CHMP1B, CHRNA9, CIAO3, CIB2, CILP, CLU, CNTN1, COL11A2, COL1A1, COPZ2, COX16, CPLANE1, CRTC3, CTBP1, CTBS, CXCL9, CYP2J2,
DCAF10, DDX28, DECR2, DICER1, DNAI2, DSG2, DTL, DVL1, EDA2R, EDNRB, EED, EGFR, EML3, ENSA, EP400, EPOR, EPS8L1, ERC2, ERGIC3, ERLIN1, ESR1, FAM149B1, FAM168B, FBL, FBXL6,
FERRY3, FNBP1, FOXC2, FOXRED2, GDI2, GLP2R, GNAS, GNL3LP1, GPC1, GULP1, H3C11, HADHA, HNF4G, HNRNPAB, HOMER2, HSD17B11, HSP90B1, HSPH1, IL6ST, IQCH, ITPR1, KLHL21, KXD1, LGALS4, LOXL1,
LYRM1, MAGEB2, MAIP1, MIA2, MPIG6B, MVB12B, NOP16, NREP, NUSAP1, OR10H2, OR10J1, PAX4, PKP3, PLCE1, PLP1, PLS3, PLXDC1, PLXNA1, PLXNB1, PMM2, PODXL, POLD4, POLG2, POLR3F, POP5,
PRCP, PRKCQ, PRX, PTK2B, PTPN13, RBM15B, REG1CP, RER1, RFC2, RFPL2, RFX1, RIMS2, RITA1, RNASEH2A, RPL18, RPL31, SERPINB13, SH3BP5, SIKE1, SLC22A1, SLC27A3, SLC29A1, SLC30A10, SLC35E2A, SLC38A6,
SLC38A7, SLC3A2, SMC1A, SNCA, SOD2, SORBS3, SOX11, SPEN, SPINK2, SPN, SPPL2B, SQLE, SRGN, SRPK3, SSTR3, STX1A, SYNGR3, TCERG1, TFDP2, TRIM13, UBE2C, VWA7, ZNF586

Down-regulated or lower (103):
- ADAMTS7 (ADAM metallopeptidase with thrombospondin type 1 motif 7)
- ADCY9 (adenylate cyclase 9)
- ADK (adenosine kinase)
- AGO1 (argonaute RISC component 1)
- AIPL1 (AIP like 1 HSP90 co-chaperone)
- AK2 (adenylate kinase 2)
- AKR1C1 (aldo-keto reductase family 1 member C1)
- ALDH9A1 (aldehyde dehydrogenase 9 family member A1)
- ALDOA (aldolase, fructose-bisphosphate A)
- ALG12 (ALG12 alpha-1,6-mannosyltransferase)
- ANK1 (ankyrin 1)
- ANK2 (ankyrin 2)
- APOBEC1 (apolipoprotein B mRNA editing enzyme catalytic subunit 1)
- APOC1 (apolipoprotein C1)
- ARHGEF17 (Rho guanine nucleotide exchange factor 17)
- ARID3B (AT-rich interaction domain 3B)
- ARPC3 (actin related protein 2/3 complex subunit 3)
- ARPC4 (actin related protein 2/3 complex subunit 4)
- ASB1 (ankyrin repeat and SOCS box containing 1)
- ASCL1 (achaete-scute family bHLH transcription factor 1)
- ASMT (acetylserotonin O-methyltransferase)
- ATP5MJ (ATP synthase membrane subunit j)
- ATP6V0E1 (ATPase H+ transporting V0 subunit e1)
- AUP1 (AUP1 lipid droplet regulating VLDL assembly factor)
- B4GALT1 (beta-1,4-galactosyltransferase 1)
- BHLHE40 (basic helix-loop-helix family member e40)
- BLOC1S1 (biogenesis of lysosomal organelles complex 1 subunit 1)
- CADM4 (cell adhesion molecule 4)
- CALU (calumenin)
- CASP3 (caspase 3)
- CD4 (CD4 molecule)
- CD63 (CD63 molecule)
- CD80 (CD80 molecule)
- CHKB (choline kinase beta)
- CHRNG (cholinergic receptor nicotinic gamma subunit)
- CLEC1B (C-type lectin domain family 1 member B)
- CLEC2B (C-type lectin domain family 2 member B)
- CLN5 (CLN5 lysosomal BMP synthase)
- CLTA (clathrin light chain A)
- COPB2 (coat protein complex I subunit beta 2)
- CRK (CRK proto-oncogene, adaptor protein)
- CRYZ (crystallin zeta)
- CTTN (cortactin)
- DCAF8 (DDB1 and CUL4 associated factor 8)
- DDR2 (discoidin domain receptor tyrosine kinase 2)
- DDX3X (DEAD-box helicase 3 X-linked)
- EFCAB11 (EF-hand calcium binding domain 11)
- EGFR (epidermal growth factor receptor)
- EIF1 (eukaryotic translation initiation factor 1)
- ENPP1 (ectonucleotide pyrophosphatase/phosphodiesterase 1)
- ENPP4 (ectonucleotide pyrophosphatase/phosphodiesterase 4)
- EPAS1 (endothelial PAS domain protein 1)
- EPOR (erythropoietin receptor)
- ERBB2 (erb-b2 receptor tyrosine kinase 2)
- FASTKD2 (FASTK mitochondrial RNA regulator 2)
- FCER2 (Fc epsilon receptor II)
- FFAR2 (free fatty acid receptor 2)
- FMO2 (flavin containing dimethylaniline monoxygenase 2)
- GDPD5 (glycerophosphodiester phosphodiesterase domain containing 5)
- GNB1L (G protein subunit beta 1 like)
- GNL3L (G protein nucleolar 3 like)
- GPRASP3 (G protein-coupled receptor associated sorting protein family member 3)
- GRIK3 (glutamate ionotropic receptor kainate type subunit 3)
- H2BC8 (H2B clustered histone 8)
- HAND2 (heart and neural crest derivatives expressed 2)
- HARS1 (histidyl-tRNA synthetase 1)
- HLA-DRA (major histocompatibility complex, class II, DR alpha)
- IL6 (interleukin 6)
- KNG1 (kininogen 1)
- LBP (lipopolysaccharide binding protein)
- LCOR (ligand dependent nuclear receptor corepressor)
- LDHC (lactate dehydrogenase C)
- LHCGR (luteinizing hormone/choriogonadotropin receptor)
- LINC01565 (long independently transcribed non-coding RNA 1565)
- LMX1B (LIM homeobox transcription factor 1 beta)
- LRPAP1 (LDL receptor related protein associated protein 1)
- MAPKAPK2 (MAPK activated protein kinase 2)
- MTCL1 (microtubule crosslinking factor 1)
- NRAS (NRAS proto-oncogene, GTPase)
- NRXN3 (neurexin 3)
- NTRK2 (neurotrophic receptor tyrosine kinase 2)
- NUP133 (nucleoporin 133)
- NUS1P3 (NUS1 pseudogene 3)
- PCM1 (pericentriolar material 1)
- PGM5 (phosphoglucomutase 5)
- PLCB3 (phospholipase C beta 3)
- PSMD10 (proteasome 26S subunit, non-ATPase 10)
- PYY (peptide YY)
- RBM6 (RNA binding motif protein 6)
- RECK (reversion inducing cysteine rich protein with kazal motifs)
- RLBP1 (retinaldehyde binding protein 1)
- SHC1 (SHC adaptor protein 1)
- SQSTM1 (sequestosome 1)
- STAT3 (signal transducer and activator of transcription 3)
- TAT (tyrosine aminotransferase)
- TIMP3 (TIMP metallopeptidase inhibitor 3)
- WHRN (whirlin)
- YKT6 (YKT6 vesicular SNARE protein)
- ZNF10 (zinc finger protein 10)
- ZNF83 (zinc finger protein 83)
- ZNHIT6 (zinc finger HIT-type containing 6)
- ZSCAN18 (zinc finger and SCAN domain containing 18)
- ZSCAN2 (zinc finger and SCAN domain containing 2)
